BW-373U86
Homo sapiens, Enrichr library LINCS L1000 Chem Pert Consensus Sigs

Set type: genes differentially expressed after treatment with a drug or compound
Resource: https://maayanlab.cloud/sigcom-lincs/#/Download

Up-regulated or higher (242):
ACTB, ADCY3, ADIRF, ALDH1A3, ALDH6A1, AMIGO2, AMOTL2, ANKRD49, ANXA1, ANXA6, AREG, ARG2, ARHGAP6, ARPC1A, ASS1, ATF3, ATP2B4, ATP6V1D, BDH1, BLNK, BST2, C2CD2, CADM1, CAPG, CAV1,
CAV2, CCNE2, CCNI, CD1D, CDKN1C, CELSR2, CFD, CHEK2, CHRDL1, CKB, CKM, CLIC3, CNIH4, COL6A1, COQ8A, CPVL, CRABP1, CRISPLD2, CRYAB, CRYBG1, CSAD, CTH, CXCL12, CYP1B1, DBI,
DCP2, DDIT4, DEFB1, DHCR7, DIAPH2, DIRAS3, DLST, DMTF1, DNAJB1, DNTT, DPYD, DPYSL3, EPHX1, ERP44, ESD, EXOC1, FAM13A, FBXO11, FHL1, FOLR1, FXYD2, G0S2, G6PD, GABARAPL1, GALNT11,
GALNT3, GANAB, GLB1L2, GMCL1, GNAS, GPR137B, GPX3, GREB1, GSTM2, GSTM3, GUK1, GULP1, HACD1, HAL, HAVCR1, HERC5, HILPDA, HSDL2, HSPA1A, HSPA6, HSPA8, ID4, IFI16, IFITM1, IFT20,
IGF1, IGFBP2, IGFBP5, IL13RA2, IL18, IMPA2, INAVA, ITGB1BP1, ITM2A, JADE3, KCNJ16, KCTD12, KIF14, KLK10, KLK11, KLK5, KRT18, LAMA3, LAMC2, LAMP1, LAPTM4B, LBH, LIPG, LPL, LRRC37A3,
LTA4H, LTBP3, MAL, MMP7, MN1, MPHOSPH8, MPHOSPH9, MRPL49, MSMO1, N4BP2L2, NBL1, NDRG1, NFIB, NKX2-2, NLRP2, NMI, NMU, NPC2, NPR1, NPTX2, NR0B1, NRP1, OBSL1, ODC1, OGT,
ORC4, OSBPL8, P3H2, PAK1, PAPSS2, PAX8, PCCA, PCP4, PDGFC, PDGFRA, PDZK1IP1, PHKG2, PLAAT1, PLAAT3, PLAAT4, POLR2G, PPP1R13B, PPP1R1A, PRKCA, PROSER1, PRPF4, PSAP, PTN, RAB6A, RAD23B,
RAD9A, RBM34, RBM47, RCN1, REG1A, REG3A, RFC5, RIPK4, RNF167, RPS6KA2, RRAGD, S100A7, SC5D, SCD, SCN3A, SCNN1A, SELENOW, SEMA3C, SERPINH1, SFN, SFTPA2, SH3GLB2, SIDT2, SIRT3, SKAP2,
SLC15A2, SLC16A5, SLC31A1, SLC37A4, SLC38A1, SLC3A1, SNRPD2, SORT1, SPARC, SPINT2, SSBP2, STK3, STT3A, SUCLG1, SVIL, TARP, TBL1XR1, TEX30, TFDP2, TFPI2, TM7SF2, TNFRSF11B, TNNC1, TNNT1, TNS1,
TPD52L1, TRIP6, TRMT2B, TSC22D1, TTC3, TTF1, TTK, TUBA4A, TUG1, UBA6, UCHL1, VCL, WASHC4, WDR26, WNT5A, WT1, ZNF83

Down-regulated or lower (247):
A2M ACKR3 ADAMDEC1 ADORA2B AGPAT5 AGT AGTR1 AHSG AKAP1 AKAP12 ALDH1A1 ALOX5AP AMBP ANG ANGPT2 APOA2 APOC1 APOC2 APOH ASGR2 AZGP1 BEX1 BRD2 BTBD3 BTG3
C3 CANT1 CBFB CCDC86 CCL19 CCL20 CCN2 CD14 CD58 CEACAM1 CEACAM5 CFH CHGB CHN2 CHPT1 CHST1 CNOT7 CP CPB1 CSF2RB CXADR CXCL14 CXCL8 CXCL9 CYFIP2
CYP2J2 CYP4F3 CYTL1 DDX3Y DLC1 DMD DOCK4 DUSP4 DYNC1LI1 DYNC1LI2 EEF1A2 EFNA1 EGLN3 EGR1 ELANE ELOVL2 EMP3 ENTPD3 EPHA3 EPS8L3 ETNK1 ETV5 F5 FCGBP FGA
FGL1 FHL2 FKBP1B FMO5 FN1 FOXD1 FZD10 GABRP GCLM GCNT3 GLI2 GOLIM4 GPR37 GPX2 GRIA2 GZMB HEY1 HLA-DMB HLA-DPA1 HLA-DQA1 HLA-DRA HMGCS2 HNRNPAB HSD17B2 HSPG2
IER3 IGF1R IKZF1 IL1R2 IL20RA IL32 IRF6 ISG20 ITGA6 ITIH2 ITIH3 JMJD6 KIF5B KRAS KRT23 LEF1 LGALS4 LHPP LMAN1 LRRC59 LTB LTF LYZ MAB21L2 MAGEA3
MAGEA6 MAPK6 MARCKS MECOM MED1 MFAP2 MFHAS1 MGAT2 MIA MMP9 MOXD1 MRPS30 MTUS1 MUC5B MVP MYC MZT2A NETO2 NFATC3 NSF NUP153 OGFRL1 ORM1 OSBPL10 OXA1L
P2RX5 PAX5 PCNA PCSK6 PDE4A PDE4B PDLIM4 PER2 PIP PIR PLPP2 PLXNA2 PLXNC1 PMP22 PON3 POSTN PRG2 PROM1 PTCH1 PTGS2 PTPRN2 PTPRZ1 PUF60 PYCARD RAPGEF5
RARA RASGRP1 RELN RET RFTN1 RGCC RGS1 RNASE1 RNF19B ROBO1 RPS4Y1 RUNX3 S100P S1PR1 SAA4 SCAND1 SCD5 SDC2 SERPINA1 SERPINA3 SERPINB9 SERPIND1 SERPINF1 SGK1 SH3BP4
SHB SLC16A6 SLC20A1 SLC39A14 SLC39A6 SLC4A4 SMAD2 SMAD7 SNAP25 SORBS2 SOX9 SPRY1 SPRY2 SPRY4 ST6GAL1 STAP2 STMN2 STOM SWAP70 SYBU SYNM TCIM TCL1A TCN1 TF
TFF3 TGFBI THBS1 TM4SF5 TMEM123 TMEM14A TMEM176B TMEM204 TOX3 TPPP3 TUBB3 TUBB4B TYMS UGT2B28 UPK1B USP7 VSNL1 VTN WEE1 YTHDF2 YWHAH ZCCHC2
